Set: Radotinib_A-172
Species: Homo sapiens
Database: Harmonizome dataset Tahoe Therapeutics Tahoe 100M Perturbation Atlas
Description: Radotinib perturbation in A-172 cell line (Tahoe Therapeutics)
Set type: drug perturbation
Association: gene-drug perturbation associations by differential expression of gene following drug perturbation
Measurement: gene expression by RNA-seq

Increased expression (100):
HSP90B1, PODXL, IGFBP3, AKAP12, MT2A, PKM, LDHA, COL5A1, LOC112694756, HSP90AB1, PALM2AKAP2, CDH13, NDRG1, BHLHE40, NPM1, ENO1, POTEF, CSTB, CALR, ERRFI1, EFNA5, ITGA5, EEF2, NAP1L1, TMSB10,
P4HB, ASPH, TRIO, HSPA5, ARHGEF10, ABL2, EGFR, MSN, KCNMA1, TPM3, YWHAG, VEGFA, RPS3, KLF6, GADD45B, PPP1R15A, IGFN1, ITGA3, MDM2, MYH9, PPIG, HMGB2, CANX, SEC61G, FOSL1,
RPS4X, SPTBN1, EIF4H, IARS1, B2M, RPL37A, DSPP, BRD2, GOLGB1, ZMIZ1, AKAP9, RPL26, AHNAK2, FAM107B, EIF4G1, DIP2C, TPR, ETS1, ITPR3, EZR, MPRIP, CENPF, LAMC2, ANKRD11, RASSF8,
WDR43, DENND1A, GADD45A, NFE2L1, UBXN4, CSPG4, RAB7A, FTL, CTBP2, LAMB1, LAMC1, RPS12, IWS1, CEP350, CDPF1, JMJD1C, SRRM2, DLGAP3, TBCA, BACE2, JUN, SH3GL1, EGR1, KLF10, TMF1

Decreased expression (100):
- SPARC (secreted protein acidic and cysteine rich)
- DCBLD2 (discoidin, CUB and LCCL domain containing 2)
- FBN1 (fibrillin 1)
- COL1A2 (collagen type I alpha 2 chain)
- COL8A1 (collagen type VIII alpha 1 chain)
- MX2 (MX dynamin like GTPase 2)
- RSAD2 (radical S-adenosyl methionine domain containing 2)
- IFIT3 (interferon induced protein with tetratricopeptide repeats 3)
- ZBTB20 (zinc finger and BTB domain containing 20)
- AHNAK (AHNAK nucleoprotein)
- COL3A1 (collagen type III alpha 1 chain)
- S100A10 (S100 calcium binding protein A10)
- IFIT2 (interferon induced protein with tetratricopeptide repeats 2)
- SEMA5A (semaphorin 5A)
- DIRAS3 (DIRAS family GTPase 3)
- ZC3HAV1 (zinc finger CCCH-type containing, antiviral 1)
- CACNA2D3 (calcium voltage-gated channel auxiliary subunit alpha2delta 3)
- NAV1 (neuron navigator 1)
- AUTS2 (activator of transcription and developmental regulator AUTS2)
- MYOF (myoferlin)
- SUCNR1 (succinate receptor 1)
- GAPDH (glyceraldehyde-3-phosphate dehydrogenase)
- CUX1 (cut like homeobox 1)
- STAT1 (signal transducer and activator of transcription 1)
- ABCA1 (ATP binding cassette subfamily A member 1)
- SAMD9 (sterile alpha motif domain containing 9)
- DKK1 (dickkopf Wnt signaling pathway inhibitor 1)
- COL5A2 (collagen type V alpha 2 chain)
- DST (dystonin)
- FRMD5 (FERM domain containing 5)
- SERPINE2 (serpin family E member 2)
- TFPI (tissue factor pathway inhibitor)
- GPC6 (glypican 6)
- RIGI (RNA sensor RIG-I)
- DPYSL3 (dihydropyrimidinase like 3)
- PARP14 (poly(ADP-ribose) polymerase family member 14)
- VIM (vimentin)
- IFIH1 (interferon induced with helicase C domain 1)
- WARS1 (tryptophanyl-tRNA synthetase 1)
- MEIS2 (Meis homeobox 2)
- RNF213 (ring finger protein 213)
- CD99 (CD99 molecule (Xg blood group))
- HLA-B (major histocompatibility complex, class I, B)
- SAMD9L (sterile alpha motif domain containing 9 like)
- ZNFX1 (zinc finger NFX1-type containing 1)
- SBF2 (SET binding factor 2)
- PDE4D (phosphodiesterase 4D)
- PHLDA1 (pleckstrin homology like domain family A member 1)
- IQGAP1 (IQ motif containing GTPase activating protein 1)
- NHS (NHS actin remodeling regulator)
- TPM1 (tropomyosin 1)
- SOD2 (superoxide dismutase 2)
- NF1 (neurofibromin 1)
- SCD (stearoyl-CoA desaturase)
- MT1X (metallothionein 1X)
- FNDC3A (fibronectin type III domain containing 3A)
- ADAMTS6 (ADAM metallopeptidase with thrombospondin type 1 motif 6)
- PSD3 (pleckstrin and Sec7 domain containing 3)
- IFI16 (interferon gamma inducible protein 16)
- VCL (vinculin)
- GNB4 (G protein subunit beta 4)
- TENT5A (terminal nucleotidyltransferase 5A)
- TNS3 (tensin 3)
- OGA (O-GlcNAcase)
- ZNF148 (zinc finger protein 148)
- KCNQ5 (potassium voltage-gated channel subfamily Q member 5)
- DDX60 (DExD/H-box helicase 60)
- ADAR (adenosine deaminase RNA specific)
- DDX60L (DExD/H-box 60 like)
- KIFAP3 (kinesin associated protein 3)
- EIF2AK2 (eukaryotic translation initiation factor 2 alpha kinase 2)
- RBMS3 (RNA binding motif single stranded interacting protein 3)
- LPP (LIM domain containing preferred translocation partner in lipoma)
- MAP3K2 (mitogen-activated protein kinase kinase kinase 2)
- FNDC3B (fibronectin type III domain containing 3B)
- CRIM1 (cysteine rich transmembrane BMP regulator 1)
- PARD3 (par-3 family cell polarity regulator)
- NT5C2 (5'-nucleotidase, cytosolic II)
- ZMYND8 (zinc finger MYND-type containing 8)
- NUCKS1 (nuclear casein kinase and cyclin dependent kinase substrate 1)
- LOX (lysyl oxidase)
- JAZF1 (JAZF zinc finger 1)
- GNGT1 (G protein subunit gamma transducin 1)
- LOXL2 (lysyl oxidase like 2)
- TOX (thymocyte selection associated high mobility group box)
- CDH2 (cadherin 2)
- TENM3 (teneurin transmembrane protein 3)
- DHRSX (dehydrogenase/reductase X-linked)
- SETD5 (SET domain containing 5)
- RHOBTB3 (Rho related BTB domain containing 3)
- PAFAH1B1 (platelet activating factor acetylhydrolase 1b regulatory subunit 1)
- DENND5A (DENN domain containing 5A)
- PRELID2 (PRELI domain containing 2)
- USP34 (ubiquitin specific peptidase 34)
- ABI3BP (ABI family member 3 binding protein)
- TUBB (tubulin beta class I)
- SDK1 (sidekick cell adhesion molecule 1)
- ITFG1 (integrin alpha FG-GAP repeat containing 1)
- MLLT3 (MLLT3 super elongation complex subunit)
- NFKBIZ (NFKB inhibitor zeta)
